Organism: Homo sapiens
Source: Enrichr library RNAseq Automatic GEO Signatures Human
Set type: genes differentially expressed between conditions of a GEO RNA-seq study

Up-regulated or higher (250):
ABCA1, AC009014.3, ACTC1, AGO4, AMOTL2, ANKRD6, ANXA11, AP5B1, APAF1, ARAP2, ARPC5, ARRDC3, ATOH8, B2M, B3GNT9, BAHCC1, BAMBI, BEND7, BMF, BMP7, BMPR2, C11orf52, CAMK2N1, CASTOR2, CBR3,
CBX7, CCDC50, CD55, CDAN1, CDC42EP1, CDC42EP4, CDCP1, CGGBP1, CHMP4C, CHST3, CLDN23, CNOT6L, CNPY1, CNTFR, COL11A1, COL27A1, COL9A3, CPEB2, CRACDL, CRADD, CREB5, CUEDC1, DAB2IP, DAPK3, DCBLD1,
DLG2, DLG5, DNAJC1, DUSP10, DUSP8, ELL2, EMP1, EPB41L4B, EPPK1, ERICH5, ERRFI1, FAM219A, FES, FGD5, FGFR3, FILIP1L, FLCN, FLNC, FOSL2, FOXI3, FOXO6, FOXP1, FOXP2, FREM1, FRRS1,
FURIN, FZD1, FZD4, GADD45B, GALNT10, GARRE1, GATA5, GREM2, GTF2IP1, GTF2IP4, H1-10, HBP1, HECA, HECW2, HEG1, HELZ, HHIPL2, HIP1R, HRH1, ID1, ID2, ID4, IER5L, IGDCC3, IQCE,
ITGA5, ITPKB, JPH3, JUND, KAZN, KDM7A, KIFC3, KL, KLHL2, KLHL27, KLHL5, KMT5C, L3MBTL4, LEF1, LIN7B, LMO4, LPAR6, LPIN3, LRP10, MAP3K1, MAP7D1, MARK1, MBOAT2, MCOLN3, MDFI,
MED13L, MID2, MMP2, MPP7, MTMR3, NACC2, NAV2, NBL1, NCK2, NCOA1, NDRG2, NFKBIA, NHSL1, NIPA1, NKX3-2, NOG, NTNG1, NXN, NXPH3, OGFRL1, OVOL2, PABIR3, PBXIP1, PDE8A, PDGFB,
PDGFRB, PDZD2, PINK1, PLEC, PLEKHM2, PLEKHN1, PLIN3, PLPP4, PLSCR1, POLE, PRKD1, PTH1R, PWWP2B, PXK, PXN, RAB15, RAI1, RAPGEF2, RASGEF1B, RASSF8, RBMS3, RCAN3, REST, RGPD5, RIPK4,
RIT1, RNF217, ROR2, RP11-561B11.2, RP11-686D22.3, RP11-686D22.7, RTL5, RTN4RL1, SAMD4A, SCARF2, SCT, SEC14L1, SEC22B, SEMA6A, SERPINB8, SERTAD4, SESN2, SH3GL3, SH3RF1, SHB, SHC2, SLC2A4RG, SLFN12, SMAD6, SMAD7,
SMAD9, SNX18, SNX9, SORL1, SPAG1, SPATA2L, SPMIP5, SPSB1, STARD8, STON2, STYK1, SWAP70, SYNDIG1, SYNE2, SYTL5, TAGLN, TBC1D12, TCAF1, TCF7, TGFB1, THSD7A, TIAM1, TIPARP, TMC5, TMC6,
TMEM184A, TMEM86A, TRAF3IP2, TRIM6-TRIM34, TRIM68, TSPAN18, TYRO3, UBC, USP53, VWA1, WDFY3, WEE1, WNT3, YAF2, YPEL3, ZBTB18, ZBTB46, ZMIZ1, ZNF441, ZNF654, ZNF697, ZNF704, ZNF711, ZNF844, ZSWIM6

Down-regulated or lower (250):
GRPEL1, TNFRSF8, LHX6, TMEM26, SIT1, DNAJA2, UTP23, TXNDC5, SATB2, ZIC3, SLC16A12, FEZF1, PRPF38B, LRRC55, PANK1, KDM4C, SLC22A20P, ZSCAN5A, FBXW11, TMEFF2, SARM1, RBM25, TRIB3, PNPLA3, CCL26,
HTR1D, PPP1R3F, LRRC17, CD247, FABP3, HESX1, LMO3, TASOR2, FAM184B, GNPTAB, DPPA5, GTF3A, DHCR7, SSTR2, SQLE, HSD17B7, SLITRK1, ZNF485, SHISA9, TRNP1, FAM120A2P, PRKCQ, ICMT, RAB33A, RSAD1,
SLTM, LIPE, DACT2, ARHGAP22, PLA2G3, KAT6B, SLC29A1, SORBS2, ERVW-1, SLC2A4, AOC2, LIPG, DSEL, C1orf226, BTAF1, ZNF860, ARHGAP9, ZMYND19, THBS2, CCDC141, PPA1, SLC25A4, TP53BP1, GDA, HTR1A,
JADE1, SHISAL1, CYP51A1, ERVMER34-1, RGMA, EMC3-AS1, ZNF232, RBBP7, DGKK, GCAT, CUZD1, ENTR1, STC1, APLN, ZNF157, SMOC1, INSIG1, CCNA1, PDP2, TNRC6A, ACSBG1, DDX3X, B3GALT5, RRN3, G3BP2,
NUDT16, C6orf132, RAC3, CCDC110, RBMX, TNFSF11, NANP, GUCY2C, FGD4, CTD-2311M21.2, ELOVL6, LUC7L3, SYNCRIP, GNE, ABHD12B, SLC45A4, SEH1L, GPT2, RBBP4, CNTNAP1, OLIG3, LAMP5, VNN3P, FEM1B, BDH1,
RP11-368J22.2, SLC29A2, NUS1P1, ZBTB12, CTD-2537I9.19, GRIN2B, AFP, MSMO1, MBLAC2, DYNC2H1, AKAP1, SLC6A9, PAQR5, SLC27A2, RHOH, TPTEP1, KLHDC7A, RBBP8, RDH13, DLAT, LDLR, KCTD8, MSC, NAGS, LRRTM3,
TRIM54, ZCCHC3, DFFB, AMD1, IL1RAPL2, METTL21A, POLQ, IDI1, SLC25A33, BRINP2, MX1, TNFSF9, EEF2K, LHX4, CLCN6, RASL11B, MVK, GCNT2, FGFBP3, MYADML2, MCRIP2, HMX2, ADAMTS15, TMEM231, QTMAN,
SMIM3, MAP6, ZNF33A, SYCP1, IL21R, SS18L2, RAPGEF5, GYG2, ZNF663P, PRKAR1B, PTRH2, VKORC1L1, DHX15, PAPLN, AATF, MYB, SH2D5, LRIG1, PANX1, RPL7P20, TRIB1, KLHL18, ZBTB21, ZNF239, MPV17L,
SLC39A6, DESI1, ETNPPL, SACM1L, POU3F4, LPIN1, VWA3B, TENT5B, TMEM177, OR2A9P, IFIT2, NPTX1, PNN, ACOXL, FBXO40, HES3, SIGMAR1, TLL2, LRAT, RP11-315D16.2, RXFP1, HNF4G, CYB5A, ADAMTS8, RTL6,
TPO, HAGHL, SOX12, SLC25A19, TLCD1, HMGCR, PRICKLE1, ANO1, HS3ST5, SLC19A1, ASB13, CARS1, ACSL4, KPNB1, USP6, TLK1, SLCO4A1, RIT2, FGF19, QPCTL, SLC4A11, SCAF4, ZNF878, SLC12A1, CXCL5

Set: Time Series Trophoblast Lineage GSE104969 1
Study: GSE104969
